Organism: Homo sapiens
Source: Enrichr library LINCS L1000 Chem Pert
Set type: genes differentially expressed after treatment with a drug or compound
Resource: https://clue.io/

Up-regulated or higher (16):
IL16, NR3C1, ADRA1A, CMAS, EDA, KAZN, DSG2, NOTCH1, ADD3, IGHM, DNAH3, GUF1, CLN5, APEH, ARHGAP33, AK2

Down-regulated or lower (2):
BABAM2, KCNJ12

Set: CPC001 PC3 24H-nnc 05-2090 hydrochloride-10.0
